Silenced gene: AHCY
Species: Homo sapiens
Database: CM4AI KOLF21J CRISPRi Gene Perturbation Atlas, Harmonizome

Up-regulated genes (231):
A2ML1, ABCD2, ABTB1, ACAD8, ACBD6, ACKR1, ACTL10, ACTR3C, AHNAK2, AKR1C2, ANKRD66, ANKS4B, ANXA2R, AQP6, ARHGAP20, ARHGAP36, ARHGAP5, ARHGEF15, ARPC4, ATOH8, AVPR1B, B3GNT8, BEX1, BTG1, BTN1A1,
C1orf87, C1QTNF8, C20orf144, CACNA1S, CADM3, CALHM2, CAPN14, CAPSL, CARD6, CARD9, CCDC87, CCER2, CD200R1, CD6, CD79A, CDCP2, CDH15, CDYL2, CEBPG, CEP63, CFAP299, CFAP97D2, CKMT2, CLCN1, CLCNKA,
CLEC5A, CLN6, CMTM3, CMTM5, CNOT6L, CRB1, CRH, CTNNBL1, CTXN2, CX3CL1, CX3CR1, CYP2E1, DAO, DEK, DENND2D, DES, DHRS1, DIRAS2, DND1, DRD3, DYRK2, DYTN, ENPP6, ERAS, ERVW-1,
ETNPPL, EVI2A, EZHIP, FAM151A, FAM209B, FAM234B, FAM86B2, FBLN7, FGF8, FOLR1, GALNT4, GARIN6, GATA4, GBA1, GDF5, GDPGP1, GGACT, GLB1L, GPR55, GPR83, GPRC5A, GPT, GRIA4, GTF2E2, GUCY2D,
H1-6, H4C14, H4C8, HAPSTR2, HEATR9, HELT, HEPN1, HGD, HIGD1C, HORMAD2, HPSE, HS1BP3, HSD17B13, HSPA1L, IL1B, ILDR1, IMPDH2, IRX5, ITGB2, JUP, KCNA2, KNG1, LCT, LEPROT, LHFPL7,
LIPH, LOC124902436, LONRF2, LOXHD1, LPP, LUC7L, LY6G5C, MACROH2A1, MAGEC3, MAK, METTL17, MORC1, MOS, MS4A4A, MS4A6E, MUC5AC, MYH6, NABP2, NANOS3, NDP, NOX1, NPIPA7, NPPB, NR2C1, OGFOD1,
OOSP1, OR52E5, OR56A1, P2RX6, PAGE4, PATL2, PCDH20, PCDHB12, PCDHB4, PCDHGA11, PF4V1, PGLYRP4, PHAX, PITX3, PLA2G4E, PLEKHF2, PLEKHG7, PMIS2, PMM2, PPBP, PPP1R27, PROZ, PTCHD1, PTGER2, PTGFR,
PTPN20, PTPN22, RAB6C, RASSF10, REN, RNF183, RNF20, RNF26, RRP1B, SAPCD1, SCRT1, SDHAF2, SERPINC1, SIAH3, SLC36A2, SMYD1, SNRPB2, SNX8, SOCS3, SOX18, SPATA2, SPEGNB, SPINK13, SPINK6, SPRR1B,
SRPK3, SULF2, SULT1A3, SYT5, TAS2R10, TBPL2, TM7SF3, TMEM179, TMEM200C, TMEM278, TMPRSS11A, TNFRSF10A, TNFRSF18, TRIM62, TRIM73, TRPC7, TSPO, TTC9B, TTR, TUBA8, VCL, WFDC1, XPNPEP2, YEATS2, YY2,
ZAP70, ZFP41, ZNF534, ZNF662, ZNF705B, ZNF850
